Organism: Homo sapiens
Source: Harmonizome dataset LINCS L1000 CMAP Chemical Perturbation Consensus Signatures
Set type: small molecule perturbation
Association: gene-small molecule associations by differential expression of gene following small molecule perturbation
Measurement: gene expression by L1000 assay

Increased expression (251):
KCNJ14, PPP2R5B, NFASC, MINDY2, DIPK1A, MYL9, FBLN5, ABHD6, MARK4, EFNB2, TBCE, RBBP5, SETD3, DFFA, DNAJC6, TMCC2, VCL, TTC13, KLK1, ZBTB7A, ISG20L2, ACE2, SH2D3C, RASGRP2, STAC,
ITGA4, JCAD, ARMC8, NPRL2, EIF4G3, TBC1D31, DYRK3, CCND3, NIP7, TSPAN5, RHOB, PARM1, DOP1B, VPREB1, LHFPL6, PIGR, FERMT2, MXRA7, RPL23AP7, WFS1, MZB1, RBM8A, PPP1R14D, SCARF1, CEP85,
TAF1, ARPP21, NDRG4, RIC8B, CYP2R1, RPS6KA1, LCP2, CHI3L2, TBXA2R, GAPVD1, ADGRL2, RECK, CLINT1, LHPP, HMHB1, MOAP1, SPARC, URB2, PRR5L, GPC4, STAT1, EIF3I, ERG, CDK6, KLF2,
ZMIZ1, EML1, PIBF1, SREK1IP1, KCNJ1, CDHR1, TRAPPC12, LILRA2, SOCS2, ISG15, TASL, CDR2L, ARHGEF18, MCAM, CDX2, ADAMTS7, TSLIG3A, SLC5A1, FNBP1L, IFT27, LEFTY1, SPSB1, SEPTIN6, TUBD1, AKT3,
JMJD6, AMD1, SLC35D1, DNTT, OAT, DNAJC16, PAQR3, DLGAP5, RUNX1, MICAL1, NPY, CEACAM21, ENOX1, MIR600HG, SLC9A7, GVINP1, KCTD12, CSF2, SCG5, SMG1, OGFOD1, PPP2R5E, L2HGDH, USP32P2, ENTPD5,
CDC27, AGO3, RGS19, LMOD1, LAS1L, F2RL1, CORO2B, P2RX5, ATG10, PCBP3, DACT1, STMN2, AKAP12, KIF17, RSAD2, GNL3L, FLAD1, ACAP1, CEP104, SPINK2, DIS3, PRSS8, BORA, ADA, CDADC1,
SYNGR1, CHP2, NOC3L, CD300A, LDLRAP1, XPNPEP3, KLHL29, AUNIP, JAM3, AOX1, MFHAS1, NDUFS7, RET, AAMDC, MRAP, ENDOD1, CYTH4, GPR4, PIP4K2A, KLF13, GTF2F2, GYPA, RUNDC3B, NR1D2, GNPAT,
DNAJB14, LIPG, METTL8, TSPAN7, EIF2S1, DCUN1D2, DNMT3B, SLC25A37, SRPX2, ZG16, ABCB1, GIMAP6, RGS9, LIN37, DBH, ICAM4, RETN, HSD3B2, KAZN, CCND2, MAN1A1, FBXL18, LAPTM5, FGF1, IFI44L,
EIF4ENIF1, FLT4, CTNND1, LDAF1, KHDRBS3, IRF3, ABCB9, ADGRF5, HCLS1, CHST15, SPRY4, PTGER2, MAFK, C1QTNF1, AGAP1, SH3YL1, AGTPBP1, RAB31, PIN1, TNS1, YARS2, LLGL1, BLK, IFI6, CDH16,
RAP1GAP2, NCOA3, TBC1D4, FHL1, SCLY, TMEM51, ITGA1, TCEAL4, EDEM3, MLXIP, YRDC, PLA2G15, IFI27, PSG9, CA2, PGF, AKIRIN1, WASF1, CXCR4, HIBCH, MACF1, NPHS2, GLS, ST3GAL5, RND3,
KCNK12

Decreased expression (269):
PMF1, MLH1, KLRC3, ZBTB14, YIPF2, ASCC1, P2RY10, SLC11A2, CCT6B, AKAP8, TINF2, CD8B, LGI2, GPR137, MPDZ, COL4A5, MAD2L1BP, NINJ1, MYO10, RELB, DLL3, NFKB1, HS2ST1, PEX12, NUBP1,
SLC39A1, TMED1, TMEM134, PERP, CXXC4, WIF1, PIGB, DCLRE1A, FKBP6, TRIM27, SETDB1, KYNU, CHMP6, CD63, LANCL2, ACP2, TRMO, PCDHB3, ZNF282, NR3C1, HDC, FKBP10, C14orf93, B9D2, COL4A6,
EML3, DUSP12, PLEKHA6, GATAD1, ANP32B, GTPBP2, RBM23, ADCY1, TIMM17B, RGS13, LINC03124, ZNF33B, B4GALNT1, PZP, SLC24A1, CFAP69, BIRC3, DPT, GPRC5C, RPL10L, INSL4, SV2B, YEATS4, THRB, PGRMC2,
N4BP2L2, PRPF19, PCDHA9, ZNF532, TJAP1, PRKAG1, MMP19, CIRBP, PCDHB6, TCIRG1, ZNF268, TUSC3, ZNF671, SLC9A8, RORC, PANK2, CFH, ADAMTSL4, RAD23B, FBXO40, ATAT1, SNRNP35, TRAF4, SLC29A1, BTRC,
GPRC5B, ENO3, MMP14, CLK2, BBS4, PPCS, VPS39, GPR171, PDCD4, PDS5B, MMP16, PCDHGA9, LPAR2, ABCF1, MKS1, DGCR11, ACR, MB, REV1, LYPD3, FUZ, FGB, ZNF3, SNHG32, ROR2,
AKR1C1, PATJ, EFS, TEX10, C1QL1, SLPI, TM4SF4, NAGPA, LUC7L2, MUC5B, IGHMBP2, RBMX, CDK4, TNKS2, PYGO1, CTDSP2, SFMBT1, HAUS4, MIA, GTF2H4, DNAJB12, STRA6, EXOSC8, NELFE, AIP,
PIK3C2B, EEF1A1, HOXC11, NELL2, PSMB5, HGSNAT, PRSS21, BTD, DXO, TAPBP, MYO16, HOXD11, PLCD1, SERPINB5, SEMA4A, SLC7A11, HIPK2, APOD, PLA2G2D, OR11A1, STATH, PIR, RABGGTA, FASLG, F5,
KIR3DL1, BLTP3B, ZNF274, CASP4, CDKN2C, APH1B, CLUL1, ITGA10, DLGAP1, F3, CFD, MNT, PSMA2, RAN, CHCHD2, TFAP4, OXSR1, VOPP1, CDC14B, CCK, TRIM26, SYNGR3, DCLK1, SSR2, PDIA5,
BMERB1, KAT5, PDGFC, CPS1, RTEL1, AMHR2, AKR1C2, KLHL22, CADM1, PLPPR1, DNAAF1, RAB27B, PGR, KIF24, SMO, NAA11, CCT6A, DUSP13B, PLA2G7, MCRS1, TKFC, FAM149B1, CD5, OARD1, CD4,
TCF12, DENND1B, BMP1, IL5RA, UBE2Z, CREM, SCUBE2, KALRN, PRSS16, NASP, LUZP2, PCDHGB5, FOXG1, TPPP3, SDHC, ZNHIT3, ARID5B, PCDHB12, EXOSC7, CYP4F11, SIL1, UFC1, MOCOS, PLXNB1, BATF,
NCOA4, ING4, MZT2A, DUSP2, LGALS8, CNPY2, GABRE, PDLIM1, TBC1D22A, FAS, NUPR1, SEC11A, PEX2, KRT17, RNF32, CTDSP1, LARP7, SLC35H1, KRT36

Set: BRD-K43969492
